CPC015 A375 6H-nsc 95397-10.0
Homo sapiens, Enrichr library LINCS L1000 Chem Pert

Set type: genes differentially expressed after treatment with a drug or compound
Resource: https://clue.io/

Up-regulated or higher (71):
HSPH1, PAX8, APOOL, ALDH3A2, ATP5MJ, IGHM, ERG, MELK, ASB8, HAVCR1, POLD4, AASS, GTF2E2, FABP5, GNG5, ZNF586, P4HA2, NR0B1, EPOR, NR0B2, NPRL3, ARIH1, APBA1, TIMM9, DICER1,
CCDC59, MRM1, PPP1R14B, ASMT, REEP4, COPZ2, PTK2B, GABBR2, KBTBD11, JMJD7, NPEPL1, HOMER2, RGS9, TGM2, CD44, IGFBP1, KRT4, AP2S1, RRP1B, DMWD, LAP3, TCF3, PTPN21, CCL17, BSPRY,
CYP51A1, PRCP, UTP14A, PLCE1, PRAF2, HSP90B1, SLC14A2, GGCX, FOXC2, DYNC1LI1, C11orf71, DTNA, CDKN1A, PHGDH, AGO2, APOE, NREP, NR4A3, SOS2, AURKA, ATP1A1

Down-regulated or lower (51):
AGK, AGL, AIF1, AKIRIN2-AS1, AKR1C1, ALOX5AP, ATP2B1, BAHCC1, BDH2, BECN1, CACNB1, CALM1, CALU, CCHCR1, CDC14B, CIB2, CRB1, DDX3X, DEPDC1, DNAL4, DNPH1, DPM3, DPY19L2P2, EGFR, EHBP1,
ESRRG, FERMT2, FOXG1, FPGS, GOLGB1, GPATCH8, HDLBP, HLA-DMA, HSD17B12, KNOP1, LINC00472, LRRC15, MAPKAPK2, NOP14-AS1, NR3C1, NR3C2, NUS1P3, PIN1, PPP1R15A, RECK, RLBP1, TARBP1, TEX10, TJP1, ZNF821,
ZNF83
